# CPC006 HCC515 24H-mk-0591-80.0

Organism: Homo sapiens
Source: Enrichr library LINCS L1000 Chem Pert
Set type: genes differentially expressed after treatment with a drug or compound
Resource: https://clue.io/

Up-regulated or higher (47):
- ACTG1 (actin gamma 1)
- AK2 (adenylate kinase 2)
- AKR1B1 (aldo-keto reductase family 1 member B)
- ALOX5AP (arachidonate 5-lipoxygenase activating protein)
- AMDHD2 (amidohydrolase domain containing 2)
- ANP32A (acidic nuclear phosphoprotein 32 family member A)
- ARHGAP28 (Rho GTPase activating protein 28)
- ASRGL1 (asparaginase and isoaspartyl peptidase 1)
- ATP6V0E1 (ATPase H+ transporting V0 subunit e1)
- BNC2 (basonuclin zinc finger protein 2)
- C11ORF48
- C2CD5 (C2 calcium dependent domain containing 5)
- CCL19 (C-C motif chemokine ligand 19)
- CCL25 (C-C motif chemokine ligand 25)
- CCR9 (C-C motif chemokine receptor 9)
- CD47 (CD47 molecule)
- CDHR1 (cadherin related family member 1)
- CEP97 (centrosomal protein 97)
- CREB1 (cAMP responsive element binding protein 1)
- DBH (dopamine beta-hydroxylase)
- DCAF10 (DDB1 and CUL4 associated factor 10)
- DCLK1 (doublecortin like kinase 1)
- DDX6 (DEAD-box helicase 6)
- EI24 (EI24 autophagy associated transmembrane protein)
- ERLIN1 (ER lipid raft associated 1)
- FAM149B1 (family with sequence similarity 149 member B1)
- FAM153A (family with sequence similarity 153 member A)
- GAPDH (glyceraldehyde-3-phosphate dehydrogenase)
- GRID2 (glutamate ionotropic receptor delta type subunit 2)
- HSD17B11 (hydroxysteroid 17-beta dehydrogenase 11)
- INVS (inversin)
- ITPR2 (inositol 1,4,5-trisphosphate receptor type 2)
- JUN (Jun proto-oncogene, AP-1 transcription factor subunit)
- MAIP1 (matrix AAA peptidase interacting protein 1)
- MISP (mitotic spindle positioning)
- NALF1 (NALCN channel auxiliary factor 1)
- PMM2 (phosphomannomutase 2)
- POLD4 (DNA polymerase delta 4, accessory subunit)
- PPARG (peroxisome proliferator activated receptor gamma)
- PROS1 (protein S)
- PTK2B (protein tyrosine kinase 2 beta)
- RNF34 (ring finger protein 34)
- SH3BP5 (SH3 domain binding protein 5)
- STK10 (serine/threonine kinase 10)
- THAP11 (THAP domain containing 11)
- TRIM13 (tripartite motif containing 13)
- ZSCAN32 (zinc finger and SCAN domain containing 32)

Down-regulated or lower (113):
- ATP6V1D (ATPase H+ transporting V1 subunit D)
- POP4 (POP4 ribonuclease P/MRP subunit)
- ADGRE3 (adhesion G protein-coupled receptor E3)
- CDC16 (cell division cycle 16)
- GAS7 (growth arrest specific 7)
- CNOT4 (CCR4-NOT transcription complex subunit 4)
- BRD3OS (BRD3 opposite strand)
- ACTB (actin beta)
- TOX4 (TOX high mobility group box family member 4)
- ATP6V0A1 (ATPase H+ transporting V0 subunit a1)
- AMH (anti-Mullerian hormone)
- CAPN1 (calpain 1)
- PEX11A (peroxisomal biogenesis factor 11 alpha)
- CDC42EP3 (CDC42 effector protein 3)
- ARL1 (ARF like GTPase 1)
- DAXX (death domain associated protein)
- PTPRC (protein tyrosine phosphatase receptor type C)
- MTA1 (metastasis associated 1)
- PVR (PVR cell adhesion molecule)
- MOG (myelin oligodendrocyte glycoprotein)
- CACNG2 (calcium voltage-gated channel auxiliary subunit gamma 2)
- APRT (adenine phosphoribosyltransferase)
- CDKL5 (cyclin dependent kinase like 5)
- NENF (neudesin neurotrophic factor)
- JMJD6 (jumonji domain containing 6, arginine demethylase and lysine hydroxylase)
- CNOT8 (CCR4-NOT transcription complex subunit 8)
- TIMM17B (translocase of inner mitochondrial membrane 17B)
- TGFBR2 (transforming growth factor beta receptor 2)
- P2RY13 (purinergic receptor P2Y13)
- FXYD3 (FXYD domain containing ion transport regulator 3)
- IFI44L (interferon induced protein 44 like)
- ACTA1 (actin alpha 1, skeletal muscle)
- AKT1 (AKT serine/threonine kinase 1)
- ASTN1 (astrotactin 1)
- EGFR (epidermal growth factor receptor)
- CIAO3 (cytosolic iron-sulfur assembly component 3)
- TRAM2 (translocation associated membrane protein 2)
- MBTPS1 (membrane bound transcription factor peptidase, site 1)
- ANKRD12 (ankyrin repeat domain 12)
- BMAL1 (basic helix-loop-helix ARNT like 1)
- HOXB8 (homeobox B8)
- BZW1 (basic leucine zipper and W2 domains 1)
- ARHGAP26 (Rho GTPase activating protein 26)
- COX5B (cytochrome c oxidase subunit 5B)
- LSR (lipolysis stimulated lipoprotein receptor)
- WASF3 (WASP family member 3)
- PNMT (phenylethanolamine N-methyltransferase)
- AMD1 (adenosylmethionine decarboxylase 1)
- BTD (biotinidase)
- CNOT3 (CCR4-NOT transcription complex subunit 3)
- HNRNPC (heterogeneous nuclear ribonucleoprotein C)
- C7 (complement C7)
- CDKN2D (cyclin dependent kinase inhibitor 2D)
- RADX (RPA1 related single stranded DNA binding protein, X-linked)
- ALOX12B (arachidonate 12-lipoxygenase, 12R type)
- ADAM5 (ADAM metallopeptidase domain 5 (pseudogene))
- CES3 (carboxylesterase 3)
- AGO2 (argonaute RISC catalytic component 2)
- HPCA (hippocalcin)
- IARS2 (isoleucyl-tRNA synthetase 2, mitochondrial)
- AURKA (aurora kinase A)
- ATP8B4 (ATPase phospholipid transporting 8B4 (putative))
- EIF4EBP1 (eukaryotic translation initiation factor 4E binding protein 1)
- CXCL1 (C-X-C motif chemokine ligand 1)
- PHC1 (polyhomeotic homolog 1)
- GARNL3 (GTPase activating Rap/RanGAP domain like 3)
- ASNS (asparagine synthetase (glutamine-hydrolyzing))
- PAFAH1B3 (platelet activating factor acetylhydrolase 1b catalytic subunit 3)
- ALOX12 (arachidonate 12-lipoxygenase, 12S type)
- DEGS1 (delta 4-desaturase, sphingolipid 1)
- IFNA2 (interferon alpha 2)
- AMBRA1 (autophagy and beclin 1 regulator 1)
- NR4A3 (nuclear receptor subfamily 4 group A member 3)
- H2AC8 (H2A clustered histone 8)
- STAT5B (signal transducer and activator of transcription 5B)
- COL4A3 (collagen type IV alpha 3 chain)
- H2AC6 (H2A clustered histone 6)
- ARMC8 (armadillo repeat containing 8)
- DCAKD (dephospho-CoA kinase domain containing)
- RPL39L (ribosomal protein L39 like)
- EED (embryonic ectoderm development)
- COLGALT2 (collagen beta(1-O)galactosyltransferase 2)
- IKBKE (inhibitor of nuclear factor kappa B kinase subunit epsilon)
- ZNF862 (zinc finger protein 862)
- SACK1E (scaffolding CK1 anchoring protein E)
- CRK (CRK proto-oncogene, adaptor protein)
- DYNC1H1 (dynein cytoplasmic 1 heavy chain 1)
- C8orf44 (chromosome 8 putative open reading frame 44)
- FOLH1 (folate hydrolase 1)
- IER3IP1 (immediate early response 3 interacting protein 1)
- ANKHD1 (ankyrin repeat and KH domain containing 1)
- ANXA3 (annexin A3)
- DUSP3 (dual specificity phosphatase 3)
- CSGALNACT2 (chondroitin sulfate N-acetylgalactosaminyltransferase 2)
- ETF1 (eukaryotic translation termination factor 1)
- SNHG20 (small nucleolar RNA host gene 20)
- GNB3 (G protein subunit beta 3)
- LHCGR (luteinizing hormone/choriogonadotropin receptor)
- ZNF83 (zinc finger protein 83)
- H2AC4 (H2A clustered histone 4)
- GUCY1A2 (guanylate cyclase 1 soluble subunit alpha 2)
- GABRG2 (gamma-aminobutyric acid type A receptor subunit gamma2)
- BCL6 (BCL6 transcription repressor)
- CCNK (cyclin K)
- ADGRA2 (adhesion G protein-coupled receptor A2)
- GPX7 (glutathione peroxidase 7)
- GK (glycerol kinase)
- CHRNA4 (cholinergic receptor nicotinic alpha 4 subunit)
- GABBR1 (gamma-aminobutyric acid type B receptor subunit 1)
- LDAH (lipid droplet associated hydrolase)
- KIFBP (kinesin family binding protein)
- APOA1 (apolipoprotein A1)
- CD47 (CD47 molecule)
